Organism: Homo sapiens
Source: Harmonizome dataset GEO Signatures of Differentially Expressed Genes for Viral Infections
Set type: virus perturbation
Association: gene-virus associations by differential expression of gene following viral infection
Measurement: gene expression by microarray

Increased expression (300):
ACTA1 IL1A MX2 XAF1 IFI16 TMPRSS11B PRPH MYO1G F13B CARD16 RNF6 SECTM1 RASSF10 BUB3 FERMT3 YEATS2 TRIM25 CD69 LOC100505592 APOL3 SOCS1 TAC3 ADGRF5 KLHDC7B TRIM14
SNX31 ACSM2A LOC646626 IFIT3 MSH4 TMEM132D-AS1 RGS1 PODNL1 LAG3 USP18 IFI44 PPBPP2 CCL5 DLC1 FGF19 USP41P CCR7 ADAP2 SP110 CMTM3 MGARP CDO1 MYH11 LIX1 TRMT44
POM121L8P SPMAP1 AGER CDKN1A FNDC7 LDHAL6A ARL5B CYP20A1 BLZF1 RANBP6 ZNF669 CH25H ADAMTS9 SYCP3 LOC646903 LDHAL6B FGF18 KRTAP2-3 LAMP3 NHERF4 POLR2M NXPE2 ADIPOQ IFNB1 ECPAS
HSPA5 TSSK4 ISG15 PRPH2 IDI2-AS1 CD1E MICAL2 SELENOV OAS3 ZNF253 IL12A RP9 OVOL1 EIF2AK2 RIPK2 LAT2 SMG1P1 SAMHD1 KLRC4 AZI2 CCR1 IFIT2 ZC3H12D SAMD9L ZNF430
AVIL TNFAIP3 SLC15A3 IFIT1 KLHL6 SP140L PANX1 LGALS3BP ADGRF4 CNEP1R1 ITGB1BP2 FAP PRSS30P SAMD9 LOC644656 MBL1P TAF7 SRSF7 ATP6V1G3 TMEM140 BATF2 IL4 IDO1 MT1X IFNA6
SLFN5 SPDYE1 IFIT5 MTF1 BDP1 VPS29 RND1 BTC ASB14 TNFSF14 LOC401098 SNHG12 BTN1A1 RFPL1 ISG20 LMLN ZNF556 IL6ST POTEB GNL2 CASC2 LOC100287049 IFIH1 TENT5A ZNF267
KRT27 SLC16A6 HCLS1 RSAD2 ZNF620 RRP7A MLKL NFE2L3 ZNF544 PNPT1 MAGEA2B BTBD18 TNF PLPBP ZBTB35 SPATA1 ALLC TNFAIP6 ANKRD1 LOC100133091 GOLGA6L6 ILKAP ATF3 SLC35G5 IRF7
CD1C GOLGA6A UTP23 CEACAM3 C1orf162 TAGAP RBM14 SOBP SMIM43 SEMG2 GABPB1-AS1 NUP210L NT5E ZNF800 MAK16 IDI2 FYTTD1 SHISA5 TRANK1 CD274 GJB7 ZBP1 MZB1 ITLN2 COX7C
LOC440040 PHC2 ZBTB33 H4C7 UBAP2L MED1 HSPB7 SIX1 ZNF525 BEST3 GPLD1 SAG MT1M MT1E LOC100506544 NOL12 SYCN IFNA4 RRAD HYAL4 IQUB PLSCR2 SUSD3 PIEZO2 LOC100505474
HCP5 TRIM22 RPL26 SNX32 LINC02880 LHFPL3-AS1 DNAJA1 ITGBL1 KRT33B MIR155HG NAALADL1 HSPB9 CRYGC CEACAM1 TRAT1 SLC31A1 SLC25A28 ADAMTS6 DDR2 CGB2 ABCC9 RSPH4A IFI44L SLC10A1 PHYHD1
CSF2 GBP1 PTGIS APOL6 SH2D4B ZNF674-AS1 ATP10A IL22RA1 NEFH PTAFR ZBTB2 OR5I1 ATAD3B ZC3HAV1 C9 GCG PFDN2 DCLRE1C CMKLR2 CNST DAND5 OAS2 TDG CX3CL1 TF
TMED5 HOXB9 PIK3AP1 LYSMD2 USP10 CSAG2 DNAH12 TTN RSPH10B FGF7 DDX25 SACK1E WNK4 GNGT1 MT1H ELOA2 RASGRP3 PES1 CABP7 LOC93622 USH1C CXCL1 RLN2 CCIN LEAP2

Decreased expression (300):
SORBS1 MXD3 FBXO33 DDX27 PCNX3 PC PPP1CB ENTPD6 KLHL5 IMPDH1 DNAJB5 NUDT13 PRKDC PTCHD1 SPIN2B DEUP1 AGPAT3 ZFP64 DMXL1 MFN2 PCYOX1 NCOR2 EPHB3 MSI2 GRIN2A
ING1 LANCL3 CRIP3 PRO2949 PLEKHA1 FNDC11 TEAD3 PCM1 ATIC EPB41L4B MYH1 CREB3L2 DTWD2 KHK SETD7 RHOQ CNTNAP2 NTNG1 CIMAP1C TRPS1 SLC41A2 GPI UBE2E3 CLU ODF1
WFS1 MAJIN TTTY15 FAM27E3 DKFZP434C153 MUL1 ATP2B4 GUCY1A2 BEND5 FBXO21 SLC44A3 OVOL2 MCRIP1 PSIP1 LRRC20 ZNF385B CRY2 AP3S2 NKX6-1 DOCK4 CIB1 PHF2 NET1 REG4 TALDO1
EVI5 KLF15 SEMA3D TWIST1 FKBP2 RABAC1 CANX ARRDC5 KAT2B KCNH7 MEDAG HNRNPUL2 NPW PLEKHO1 DIAPH3 MGAT5B DACH1 RASGEF1A JPH3 PEX13 GASK1B BRME1 PARM1 PMPCB TAB3
EFR3B SLC38A10 NGEF DMRTA1 SORBS3 TMX4 TIGD2 LOC158402 AGTPBP1 TNFRSF1A UBAP1 SPTBN4 IQSEC1 FAM3D IRAG1-AS1 KIAA0930 SNF8 ARL15 ZMIZ1 CHRM2 DYRK3 RGP1 ZMAT3 FBXO16 CYP2U1
DRAP1 GARNL3 ADD3 IL6R ELL2 PFKM GAL3ST1 TMEM182 RASAL2 BICD2 HABP2 SFRP4 CHST7 OPA1 NAGS GOLPH3L RAP1GAP LSP1 IRAK3 LOC653160 USHBP1 CIBAR1 AQP7P1 PCYT1B GPRIN3
DAP3 PDE3A EFNA5 ALKAL1 DNMT3A AP1S3 TTC8 UBXN10 TET1 EEIG1 UFSP2 HMOX2 R3HCC1 MAP7D2 SHMT1 PPP1R1A EPS15 CHN1 DCAF4 NCLN SAMTOR POLR1E PROC TMEM143 TTC3
USP39 TAFA2 CISH TYW2 TRERF1 BCL11A UGT2B4 PAQR4 ZBTB45 CHRDL2 ADCY1 ZNF469 ALDOB TMTC1 FBF1 CLPP SMIM10L2B TMEM37 FOXD2 LYSMD4 SYT12 HSPA4 ST3GAL5 ARHGAP18 HES2
EDA KCNK17 DIS3L LETM2 BRF1 MUM1 DOP1A F8A1 C1orf21 WDR48 RPS25 SGK2 PPP6R3 BFSP1 ARSD EPRS1 SETBP1 LRRC10B NLK CHMP3 SLC25A3 PRADC1 LZTFL1 TANC1 LGALSL
SLC16A7 SLC39A9 KCNK6 NDST1 TENM3 ZNF561 LINC00602 GCNT3 GYPA FAAP24 SLC2A4 ZNF548 PREX1 CTC1 FAH FUT9 DDB2 FOLH1 GMPR2 MBNL3 DBX2 ELMOD2 DPYD SALL3 MGP
ZNF821 NUDT8 ALG1L1P BAMBI B4GALNT1 ZSWIM1 SUPT7L CLCN5 MAP2K2 C14orf39 CLCF1 CFAP251 HLTF ARHGAP1 TBC1D1 MUC12 RTTN ZACN DSC3 NEBL UNC119B PDE4B GPAM MMGT1 SCIMP
CAVIN1 AP4B1 CMTM4 DNMT3B ZNF45 NFIC IPMK SACK1F APBB1IP CPS1 MMP20 PHF19 PDIK1L ACD OSCP1 ITPKB STXBP6 ADCY3 CLCN3 PHLPP1 ABCA1 SOS2 TNS2 ANKRD13A HAUS8

Gene list: A-Netherlands-602-2009(H1N1)_30Hour_None_GSE40844
Study: GSE40844
Link: http://www.ncbi.nlm.nih.gov/geo/query/acc.cgi?acc=GSE40844
